# O6-benzylguanine

Organism: Homo sapiens
Source: Enrichr library LINCS L1000 Chem Pert Consensus Sigs
Set type: genes differentially expressed after treatment with a drug or compound
Resource: https://maayanlab.cloud/sigcom-lincs/#/Download

Up-regulated or higher (244):
AGTR1, AK4, ALCAM, ALDH3B2, ANAPC15, ANO1, ANXA1, ANXA3, ANXA6, AOC1, APOBEC3B, APOC2, AREG, ARG1, ARPC4, ASCL1, ASPH, ASRGL1, ASTN2, AZGP1, B3GALNT1, B3GNT2, BAMBI, BBOX1, BCL2A1,
BCL6, BIK, BSG, C5AR1, CADPS2, CALB1, CAMK2N1, CAP1, CBR3, CCL20, CDC20, CDC25B, CDKAL1, CDR2L, CELSR2, CHRDL1, CKS2, CLDN10, CLDN8, CLEC11A, CLIC1, COTL1, CPNE1, CPVL, CRABP1,
CRYAB, CSRP2, CST3, CTTN, CXCL1, CXCL5, CXCL8, DAXX, DCPS, DDIT4, DEFB1, DHRS3, DLX2, DYNC1I2, DYRK3, E2F2, ECHDC2, EGR3, EHF, EIF2S3, EIF5A, ELF1, ELF5, ENO1, EREG,
ERGIC3, FABP7, FAM107A, FAM111A, FCN1, FKBP10, FOLR1, GABRP, GALNT3, GASK1B, GEM, GFAP, GLDC, GMDS, GOLT1B, GPR137B, GPX4, GRAMD1C, GRAMD2B, GRB14, GRIA2, HAT1, HEY1, HIGD1A, HMGN1,
HNMT, HNRNPF, HSDL2, HSPA8, ID4, IDE, IER3, IFI6, IFT20, IL20RA, IMPA2, IMPDH2, ITGA6, ITGAV, IVNS1ABP, KLHL23, KLK11, KLK7, KLK8, KRT14, KRT18, KRT23, KYNU, LBH, LCN2,
LGALS1, LGALS3, LRIG1, LY86, LYN, LYPD1, MAFB, MAFF, MCOLN1, MDK, METRN, METTL5, MFAP3L, MMD, MMP7, MNDA, MRPS16, MS4A4A, MS4A6A, MSMB, MUC16, MYBPC1, MYCL, NAB1, NACC2,
NEBL, NME5, NQO1, NR2F1, ODC1, P4HA1, PCTP, PDLIM1, PDZK1, PENK, PFKL, PFN2, PLEK, PLK1, PLP1, PMP2, PODXL, PPDPF, PROM1, PRPF4, PRR7, PSMA7, PSMB4, PTPRN2, PTTG1,
PTX3, RAP2A, RARRES1, RASSF2, RBP1, RCAN1, RCN1, RELN, RPL36, RRAGD, RTN3, SCAND1, SCGB2A2, SEC61G, SELE, SERPINA3, SERPINB6, SFRP1, SLC15A2, SLC2A10, SLC31A1, SLC4A4, SLIRP, SMC2, SNRPG,
SORL1, SOX9, SPARC, STEAP1, STUB1, STXBP2, SYNM, TACSTD2, TARBP1, TBC1D8, TCIM, TCN1, TF, TFDP1, TFF1, TFF3, TGFBR2, TLR4, TMX4, TOR1A, TOX3, TPBG, TPM2, TPM4, TPX2,
TRIB2, TRIM29, TTC3, TUBB, TUBB2A, TUBB3, TUBB4B, U2AF1, UBE2E3, UBE2S, UBL5, VAT1, YIF1A, YTHDF1, ZBTB10, ZBTB18, ZIC1, ZNF274, ZSCAN31

Down-regulated or lower (247):
ADIPOR2, IL11RA, LACTB2, SLC39A14, IGFBP5, HOMER2, TCF4, ADCY1, PBXIP1, FN1, SERPINF1, TGFB1I1, MAP7, GRSF1, CDA, SERINC1, NID2, SNAP25, TPSAB1, CNPY3, MAPKAPK2, NXN, SSBP2, RNF125, ARMCX3,
TMC6, ADGRF5, SLC2A6, NVL, EPB41L3, LRRC15, CRISP3, IARS2, HBS1L, SLC38A1, DEGS1, ISCU, ARHGDIB, KCNS3, DOCK9, CST6, NELL2, TGFBI, RUBCNL, ABCC1, ADGRE5, MXRA5, CTSA, YME1L1, FGG,
COMT, IDH3A, MAOB, CDKN2A, PRKAR2B, FBXO28, CD46, GBP2, CSTF2T, MTUS1, BRD4, PMP22, MAGEA3, CASP8, CLEC2B, MAGEA6, RTN1, MAMLD1, SYN1, SERPING1, CCL8, COL15A1, SUSD4, AHCYL2, CIAO3,
NRN1, TWIST1, COL4A2, TRIB3, RAB8A, VPS4B, PLEKHA5, RFTN1, CKB, LAMB1, MLLT3, SPIB, CILP, EDNRA, ENPP2, TCTA, JADE2, CD55, DHCR24, GNAI1, ACTL6A, COL2A1, TTC39A, PFKM, PLAU,
TNS1, FAM13A, ARHGAP25, SPINK5, PTH2R, TIMM22, MMP11, IKZF1, C1S, ADGRG2, RASA4, BEX3, SFTPB, CYB5R1, KANK2, P3H2, GNPTAB, FST, CTSE, ANGPTL2, BTBD3, CA11, ITM2A, PHACTR2, AQP3,
ANKRD17, ITGA8, OPN3, PTBP2, SV2B, FGA, CHAC1, CD200, CYP26B1, ATP6V1D, AP5M1, RAD51AP1, PXDN, E2F8, AEBP1, GRK5, RELB, CEACAM6, REEP1, SPINT2, ABCC5, CYP51A1, MT1M, MEST, EHD3,
SNX10, PIGB, PGRMC2, SECISBP2L, MMP1, EIF1AY, SEMA3C, PON3, NDUFA5, MZB1, MAOA, CCR7, PAEP, EHD2, HSPB6, BGN, COPS5, DCLK1, SPP1, TSPAN7, NPTX2, HIRA, IFITM1, TUBB4A, CERS6,
SIRT3, SOCS2, IPO13, NEFM, SULT1C2, HOPX, MECOM, MGRN1, VAMP1, OLFML2A, MBIP, CCDC92, SOCS1, ST3GAL5, KDM5D, DUOX1, PPL, AXL, HLA-DQB1, ALDH2, RBPMS, MICAL2, FUT1, ABCC10, CDKN2C,
TIMP3, DLD, RNF128, NOTCH2, PLEKHM1, CPB1, LMO3, LEF1, KRT6A, DSE, CDIPT, COL6A3, LTBP4, LGALS3BP, HSPG2, CREB1, KCNK3, APLNR, ETS1, EXT1, ECM1, SSX1, EIF5B, RAB7A, IVD,
NDNF, NR0B1, ANGEL2, WFDC1, NYNRIN, ARHGAP44, MAN2A1, CD4, ZNF589, CD40, PEG10, EDRF1, RAB11FIP2, TIMP1, GCG, STAM, ADCY9, QPCT, SERINC5, PRAME, DNAJA3, RETREG1
